Ouabain (Octahydrate)_RPMI-7951
Homo sapiens, Harmonizome dataset Tahoe Therapeutics Tahoe 100M Perturbation Atlas

Ouabain (Octahydrate) perturbation in RPMI-7951 cell line (Tahoe Therapeutics)

Set type: drug perturbation
Association: gene-drug perturbation associations by differential expression of gene following drug perturbation
Measurement: gene expression by RNA-seq

Increased expression (100):
- CXCL8 (C-X-C motif chemokine ligand 8)
- TFPI2 (tissue factor pathway inhibitor 2)
- VIM (vimentin)
- FN1 (fibronectin 1)
- B2M (beta-2-microglobulin)
- STC1 (stanniocalcin 1)
- HIF1A (hypoxia inducible factor 1 subunit alpha)
- SPARC (secreted protein acidic and cysteine rich)
- DSCAM (DS cell adhesion molecule)
- CD44 (CD44 molecule (IN blood group))
- CENPF (centromere protein F)
- ITGB1 (integrin subunit beta 1)
- PGK1 (phosphoglycerate kinase 1)
- GOLGA4 (golgin A4)
- NAMPT (nicotinamide phosphoribosyltransferase)
- COL1A2 (collagen type I alpha 2 chain)
- RAB7A (RAB7A, member RAS oncogene family)
- PUM2 (pumilio RNA binding family member 2)
- LCORL (ligand dependent nuclear receptor corepressor like)
- COL1A1 (collagen type I alpha 1 chain)
- RB1CC1 (RB1 inducible coiled-coil 1)
- WAC (WW domain containing adaptor with coiled-coil)
- ATP13A3 (ATPase 13A3)
- ANLN (anillin, actin binding protein)
- THBS1 (thrombospondin 1)
- HLA-B (major histocompatibility complex, class I, B)
- MCTP1 (multiple C2 and transmembrane domain containing 1)
- SOD2 (superoxide dismutase 2)
- MKI67 (marker of proliferation Ki-67)
- PALM2AKAP2 (PALM2 and AKAP2 fusion)
- NFATC2 (nuclear factor of activated T cells 2)
- ENO1 (enolase 1)
- ZNF292 (zinc finger protein 292)
- NIPBL (NIPBL cohesin loading factor)
- ARL8B (ARF like GTPase 8B)
- RBM39 (RNA binding motif protein 39)
- JMJD1C (jumonji domain containing 1C)
- PRRC2C (proline rich coiled-coil 2C)
- ZEB1 (zinc finger E-box binding homeobox 1)
- CALU (calumenin)
- CCNL1 (cyclin L1)
- ANKRD28 (ankyrin repeat domain 28)
- ECT2 (epithelial cell transforming 2)
- NF1 (neurofibromin 1)
- NUP58 (nucleoporin 58)
- ASH1L (ASH1 like histone lysine methyltransferase)
- FNIP1 (folliculin interacting protein 1)
- CTNNB1 (catenin beta 1)
- NCKAP1 (NCK associated protein 1)
- PPP2R2A (protein phosphatase 2 regulatory subunit Balpha)
- PTK2 (protein tyrosine kinase 2)
- UBR5 (ubiquitin protein ligase E3 component n-recognin 5)
- DIAPH3 (diaphanous related formin 3)
- PNISR (PNN interacting serine and arginine rich protein)
- SETD2 (SET domain containing 2, histone lysine methyltransferase)
- XPO1 (exportin 1)
- YWHAZ (tyrosine 3-monooxygenase/tryptophan 5-monooxygenase activation protein zeta)
- MKLN1 (muskelin 1)
- INHBA (inhibin subunit beta A)
- PABPC1 (poly(A) binding protein cytoplasmic 1)
- CENPE (centromere protein E)
- ZFAND3 (zinc finger AN1-type containing 3)
- RLF (RLF zinc finger)
- PSMD14 (proteasome 26S subunit, non-ATPase 14)
- QKI (QKI, KH domain containing RNA binding)
- KMT2E (lysine methyltransferase 2E (inactive))
- CALM2 (calmodulin 2)
- SNAPC1 (small nuclear RNA activating complex polypeptide 1)
- ATP2B1 (ATPase plasma membrane Ca2+ transporting 1)
- TPX2 (TPX2 microtubule nucleation factor)
- SPAG9 (sperm associated antigen 9)
- TIMP3 (TIMP metallopeptidase inhibitor 3)
- KDM3A (lysine demethylase 3A)
- H1-0 (H1.0 linker histone)
- SMC4 (structural maintenance of chromosomes 4)
- PICALM (phosphatidylinositol binding clathrin assembly protein)
- SERPINE1 (serpin family E member 1)
- KIF5B (kinesin family member 5B)
- GSK3B (glycogen synthase kinase 3 beta)
- XRN2 (5'-3' exoribonuclease 2)
- OGT (O-linked N-acetylglucosamine (GlcNAc) transferase)
- COLEC10 (collectin subfamily member 10)
- SMAD3 (SMAD family member 3)
- LUC7L3 (LUC7 like 3 pre-mRNA splicing factor)
- SLMAP (sarcolemma associated protein)
- GAS2L3 (growth arrest specific 2 like 3)
- MED13L (mediator complex subunit 13L)
- HNRNPU (heterogeneous nuclear ribonucleoprotein U)
- MSR1 (macrophage scavenger receptor 1)
- BIRC6 (baculoviral IAP repeat containing 6)
- ADNP (activity dependent neuroprotector homeobox)
- USP9X (ubiquitin specific peptidase 9 X-linked)
- SON (SON DNA and RNA binding protein)
- KDM2A (lysine demethylase 2A)
- PTMA (prothymosin alpha)
- TNKS (tankyrase)
- GAPDH (glyceraldehyde-3-phosphate dehydrogenase)
- CRY1 (cryptochrome circadian regulator 1)
- SPRED1 (sprouty related EVH1 domain containing 1)
- ZFAND6 (zinc finger AN1-type containing 6)

Decreased expression (100):
PSD3, KCNMA1, NDRG1, CDH13, FHIT, ITPR1, RAD51B, ASPH, AGAP1, GBE1, HSP90B1, LOXL2, INTS6, PCBP3, EGFR, GRB10, COL5A1, FBXO32, PFKFB4, CADM1, PDE4D, GFPT1, IMMP2L, ZHX2, TENT5A,
BBS9, ADAMTS6, ROBO1, AFF3, COL7A1, SHISA5, HSPA5, DIP2C, RERE, TMEM178B, EXOC4, BNIP3L, APCDD1L, LRMDA, SPOCK1, SPTBN1, HDAC9, PDIA5, NABP1, ZBTB20, RALY, VCL, MAML3, VEGFA, GFPT2,
P4HB, FAM20C, SEL1L, NAV1, SP100, EML5, PARP14, TTC3, SPDYA, RABGAP1L, FTL, TENM4, LRRC23, IGFBP3, TGFB1, MMP12, SYNDIG1, LPCAT2, ARHGEF10, HDAC4, MAGI2, HERPUD1, SEC61A1, MYO1E, RABGEF1,
OXR1, SMYD3, WWOX, TNS3, SLC33A1, EFCAB13, RNF213, HYOU1, BCAT1, DGKI, PDLIM5, TRPC1, TMEM263, SPTAN1, CCDC138, ARHGEF2, NPAS2, MTSS1, AGBL1, NHS, MYO9A, CFAP20DC, AEBP2, PLSCR2, DDX60
